Organism: Homo sapiens
Source: Harmonizome dataset LINCS L1000 CMAP Signatures of Differentially Expressed Genes for Small Molecules
Set type: small molecule perturbation
Association: gene-small molecule associations by differential expression of gene following small molecule perturbation
Measurement: gene expression by L1000 assay

Increased expression (71):
UAP1 TJP2 MT1HL1 RSF1 EVI2A NT5E TACSTD2 IL4R DUSP6 INHBA IER2 1060P11.3 JUNB TRIB1 COL10A1 EGR1 BTG1 PHLDA1 SERPINE1 ELF1 SERPINA1 MCL1 ATG3 SAT1 KRT14
PLAT STAR TMEM158 KDM6B F11R TNFRSF12A FOSL1 SLC7A1 MAFF TXNIP PHLDA2 DDIT3 KLF4 F2RL1 IKZF1 MT1G CPM THBS1 EGR3 CHIC2 AREG INPP1 ARHGEF2 CD9 BIK
SOX9 DDIT4 GAB2 MAN2A1 NEDD4L FOSB S100A6 MT1H IER3 MT1F GABPB1 ZFP36 PTX3 CD55 ICAM1 MT1X GEM PARP8 PLAU PDGFA LIF

Decreased expression (64):
ABCG2, ADGRG2, AGT, B3GNT1, BEX1, BIRC5, BRCA1, C1S, CD99, CDC25B, COL3A1, DAPK1, DDB2, EIF1AX, ERBB3, FABP7, FGB, FHL1, FKBP1B, GAS2, GATM, GGH, GNG11, GYG2, HERC5,
HPGD, HSPA1A, HSPB8, IFI44, ITM2A, LRRN3, MCAM, METTL3, MID1, MSH6, MTMR4, NDRG3, NHERF1, NUP62, PAPSS2, PARP2, PDZK1, PIP4K2B, PLK1, POLE2, PRKCA, PTPN13, PUDP, RBP1, REEP1,
REG1A, RETREG1, RGS1, RHOBTB3, RPS11, SALL2, SKP2, SLC4A4, SOX11, SRC, TMEM97, TSEN2, TUBB, UCHL1

Gene list: BRD-K32292990_-666_HEPG2_6.0_h_10.0_um
